Cell-essential genes in DK-MG
Homo sapiens, BioGRID ORCS

Genes with a Scaled Bayesian Factor (BF) greater than 0 were identified as fitness genes (hits) for this cell line in this CRISPR screen. The modified BAGEL analysis computed gene-level BFs by the sgRNAs by averaging them instead of summing them. A 5% FDR threshold was used.

Cells: DK-MG (Glioblastoma Cell Line)
Setup: Timecourse, 14 Days
Phenotype: cell proliferation
Library: Human CRISPR Library v.1.1 (CRISPRn, knockout, Cas9)
Format: Pool, negative selection
Genes scored: 17995
Analysis: BAGEL
Hit criterion: Score.1 (Bayes Factor) > 0.0
Study: Behan FM (2019), PMID 30971826

Hits (1438):
XAB2, WDR1, VCP, UBL5, THOC2, TERF1, TCP1, SS18L2, SRSF3, SRSF2, SRP54, SNRPG, SNRPF, SNRPE, SNRPD3, SNRPB, SNRPA1, SMU1, SF3B5, SF3B6, SF3A3, SF1, SCFD1, RSL24D1, RRM1,
RPS29, RPS28, RPS23, RPS15A, RPS15, RPS14, RPL3, RPL18A, RPL17, RPL15, RGPD6, RAN, RABGGTA, PUF60, PSMD6, PSMD2, PSMD11, PSMC4, PSMB5, PSMB3, PSMB1, PSMA6, PSMA4, PSMA3, PSMA2,
PSMA1, PRPF8, PRPF4, PRPF38A, PRPF19, PRELID1, POLR2K, POLR2A, PHF5A, PHB2, PHB1, PDGFRA, OGT, NUTF2, NPIPA5, SNU13, NAPA, MED6, LSM3, KIF18B, KIF18A, KIF11, ISCU, IPO11, INTS6,
IGBP1, HSPA9, HMGCS1, H2BC15, H2BC3, GTF2E2, GRPEL1, GRB2, GPX4, FAM86B1, EIF4A3, EFTUD2, ECD, DNM2, DHDDS, CSNK1A1, CSE1L, CRNKL1, COPB2, CKAP5, CHMP2A, CEP192, BCL2L2-PABPN1, ATP6V1A, ATP6V0C,
ARL2, ANAPC1, ALG11, ALDOA, POLR3A, PABPN1, EIF2B4, CTCF, ATP6V1B2, RPS19, GINS1, DARS1, CCT3, UBTF, EIF2B5, ATP2A2, RPL8, GBF1, RPS12, RPS18, PRKRA, MED30, GPN1, CDC16, PSMC6,
CCND1, CCNK, KIN, MAK16, BIRC5, SPOUT1, POLR2G, DHX36, INTS9, SF3B4, POLR2C, UBR4, SF3B2, MED31, SNW1, VPS28, SARS1, SNAPC3, CHMP4B, TARS1, PSMB4, TUBGCP2, TRAPPC8, NUF2, MED4,
RPL13, POLR2B, HAUS6, SPC24, RRN3, PPIL2, HNRNPK, GSPT1, UBE2I, U2AF1, CPSF3, ATP6V1C1, SART3, SMC4, SUPT16H, CTDP1, TMED10, NSF, WDR33, COPB1, POLR1F, DHX9, TRAPPC1, RPS11, MFAP1,
ISY1, DDX47, CDC7, SSU72, PPP4C, EIF2S2, PLK1, UFD1, INTS11, CDC5L, PDCL, AURKB, ZBTB35, TUBB, SNF8, SLC35B1, RBM17, TUBGCP3, POMP, PTPN11, ATP6V0D1, INTS4, EIF1AX, NCBP2, SLU7,
RPS8, H2BC7, KAT8, ACTL6A, PSMD3, SPC25, POLD1, RPL27A, USP39, AQR, POLR2D, TOP1, EIF2B2, RPLP0, HAUS1, RPS4X, RNGTT, PSMB2, MED27, RPL6, MZT1, RPS7, RPL37A, POLR2F, RPL13A,
POLR2H, RPL7, NUS1, CCT8, DDX54, NCAPH2, PAM16, PPP1R12A, MYH9, NEDD1, RPS21, ERH, SMC2, ITGB5, RPSA, GTF2B, PLRG1, H2AC14, NRDE2, SUPT6H, NCAPD2, DAD1, EIF3A, TICRR, TIMM23,
RPA1, PSMC3, PRPF31, POLR3E, SNRPD1, RANGAP1, SRSF1, ACTR10, PRPF38B, GINS2, GTPBP4, PCBP1, INTS3, SRCAP, WDR70, DONSON, PSMB7, PSMA5, CDC23, CDC73, STX18, USPL1, RBBP6, UPF1, WDR43,
SF3B3, RAC1, LSM4, TUBGCP4, PSMA7, THAP1, TSG101, RPL36, SRSF7, GTF2E1, ABCE1, FERMT2, MDN1, DHX15, ALG1L1P, THOC5, RPS20, RPL23, DMAP1, DCTN2, HBS1L, PSMB6, HAUS3, SEC61A1, RPL32,
RPL26, EIF3CL, QARS1, SRP19, INCENP, HEATR1, RPL31, HAUS4, STRAP, HMGCR, SPDL1, COG3, NOP56, DDB1, TUT1, PTPN23, CDC45, SNAPC4, GPHRA, U2AF2, SNRPB2, AARS1, PPP1R7, TFIP11, PELO,
DHX8, YKT6, RPS5, SIN3A, DDX6, PFDN2, KARS1, MED20, INTS12, MED28, UBA52, NUDT21, USP5, NDC80, U2SURP, LCE1E, RPAP1, SYS1, POLR2L, TSR2, NSL1, CDC20, RPL18, FOXC2, NCAPG,
PPP1R11, PTK2, PPAN, ANAPC5, POLA2, HAUS5, RUVBL2, CNOT3, LTV1, RPL19, SOD1, RRM2, PWP2, RPAP2, YRDC, MED17, ELAC2, LUC7L3, SGO1, GINS4, GET3, EIF4A1, UBAP1, RBM22, SSRP1,
NOP58, CHMP6, JAG1, CLP1, ANAPC10, DTL, LSM5, NUBP1, HTATSF1, H2BC9, EEF1A1, MCM10, HAUS7, TBC1D10B, SNRNP25, RSL1D1, TTC1, RTF2, DDX23, PRKAR1A, RPL30, LSM2, YARS1, DHX16, LSM7,
CDC123, COPA, GTF3C1, ARMC7, ARGLU1, SKP1, RABGGTB, POLR2E, EIF3D, NAA50, DNAJC19, ITGAV, EIF3F, PSMD12, MED11, CCT7, LPAR1, WDR75, RPL38, IMP3, GPKOW, ETF1, LARS1, NUP85, TAF6,
SAP18, HCFC1, HGS, ATP6V1E1, BUD13, KANSL2, RPS9, RPS3, SF3A2, VPS25, TXNL4A, PPP1CB, TRAPPC5, ZNF335, MARS1, SNAPC1, CWC22, TUBG1, FCF1, ICE1, EIF3I, CDT1, RPL11, TRAPPC3, ALG1,
CIAO3, TBC1D3F, FBXO5, RPL10A, BRF2, TOP3A, NKAP, TOP2A, GTF2F2, CENPW, MET, RPL7L1, CDK7, UTP15, UPF2, NOL6, NCAPG2, RBMX, RPL12, SNRPD2, PRPF40A, VBP1, PPIAL4G, DDX56, FAM50A,
TBCD, WDR82, RPL34, PPWD1, SYMPK, PPP1R10, YBX1, DDX18, EPRS1, CHEK1, ANAPC4, GMPPB, PPP1R2, RPL4, PSMC1, INTS7, ESPL1, PAK1IP1, POLR3B, PGAM4, PES1, ELOB, SMG6, THOC1, RNF113A,
DBR1, ANKLE2, INTS1, RPL23A, YJU2, KCMF1, ADAR, RACGAP1, ATP6V1G1, SACM1L, PRPF18, CCT2, TUBA1C, PFDN1, MTREX, RUVBL1, CDC40, DYNC1H1, PNISR, AKIRIN2, CTR9, PAFAH1B1, PFDN6, CTAG1B, PREB,
PSMD4, BRF1, POLA1, ATP6V0B, HNRNPL, BORA, KIF23, CRKL, FBXW11, INTS5, RPL27, MEPCE, BYSL, TFDP1, EXOSC6, H2AC16, CIAPIN1, TUBGCP6, SFPQ, RPL21, CDK9, ZNF207, CENPM, GINS3, SEC61G,
SKA1, COPG1, TBCB, NSA2, NPLOC4, SMARCB1, SBDS, SNAPC2, CTU1, EIF2S3, DGCR8, SAR1A, PRP4K, SEC13, PRPF6, PHAX, VCY, BRIX1, MCM2, H2BC4, PRC1, ASCC3, RPS13, HNRNPC, RINT1,
EAPP, PCF11, CTDNEP1, FNTA, UBE2G2, CIAO2B, PFDN5, INO80, RPS6, SRP68, POLE2, RPS24, MTBP, TPX2, SPCS2, FNDC3B, H2BC6, YY1, CENPC, PCNA, NCBP1, PRAMEF6, NUP214, VRK1, H2AC17,
ARF4, RNF103-CHMP3, CCT6A, LARP6, FAF2, RBM25, NARS1, NEDD8, SPCS3, EIF2S1, EEF2, DHX37, NVL, PSMD14, TRAPPC2, SMARCE1, POLR3K, CDC26, CHAF1B, RPL14, CDC6, DNMT1, DSN1, SNAPC5, SAP30BP,
VARS1, TOMM22, BUD23, DKC1, POP1, SRBD1, BCCIP, STK11, BUB3, H2BC8, GAK, GAPDH, DDX21, TUBGCP5, UBA1, PISD, NUP160, EIF3G, ANAPC2, SKIC8, NFYB, HAUS2, CHERP, EIF5, KIF2C,
SURF4, RPL5, TRAPPC11, DDX10, AFG3L2, MCM6, UBA2, ERCC3, CENPN, BAP1, NOC2L, CLNS1A, MASTL, SLC39A7, NUP133, ZNF407, DCP2, NAA20, DNAJC17, POLR2I, TOPBP1, UBB, PMF1-BGLAP, THAP5, EIF6,
ELP4, XRCC5, NAPG, MCM3AP, RRS1, H2AC15, MIS18BP1, ARFRP1, ZNF830, ERVW-1, CCT5, RPS27A, BET1, PPIL4, DCTN4, CPD, RAE1, MRGBP, ATL2, SMG1, ZNG1A, ESS2, CRK, DIAPH3, EIF4G2,
SLX4, HAUS8, CDS2, TPR, KATNB1, DCTN6, PDCD7, WWTR1, LAS1L, NAA15, SMG5, DIMT1, TAF1B, INTS8, BCL2L1, RPA2, GYPE, FARSB, ELP3, ATP6V1H, UTP25, SF3A1, ZC3H13, SDE2, WDR12,
NPAT, RABL2A, PPP2R1A, TAF2, SRP72, PDS5A, SNRNP200, UTP18, RBX1, GNL3, SRPRA, WARS1, EIF4E, UFC1, PSMD1, NFYC, PI4KB, BUD31, RNPS1, RPL35A, SLC25A5, PDCD2, NIFK, NAT10, SENP6,
RNPC3, EIF2B3, CNEP1R1, CENPK, DDI2, BCAS2, POLE, PLK4, ATP6V1F, PRMT1, DROSHA, MED26, NFE2L1, SUGT1, CEP85, SON, LSM11, PPP2R3C, RACK1, NOP10, AURKA, SMNDC1, RFC4, UBE2T, GTF3A,
LCE1A, RCC1, IK, PDGFRB, KRTAP4-4, MCM7, POLR3F, DDOST, RAB1A, PDRG1, PMPCA, RBM42, VPS54, NGDN, TRIM48, ELOC, SEL1L, POLR1C, ODF1, MBTD1, RPL35, ZCCHC9, RIOK2, URI1, ALYREF,
MED21, USP36, THOC3, POLR3C, USP8, COPS8, BARD1, MCRS1, SDAD1, VPS37A, SHOC2, RCL1, FARSA, VCL, NOP16, SNUPN, MEAF6, TGS1, MED10, OSGEP, HDAC3, CDK1, TM9SF3, TIMM9, CSTF3,
LSM6, HJURP, FAM32A, RHOQ, CRCP, RBMX2, HSP90B1, CCDC174, DDX59, NBAS, RPL36A, FECH, ACTR3, RSU1, ACTB, DNAJA3, FBL, FNTB, FUBP1, ABCB7, RPP30, GEMIN5, NOB1, PSMC2, KIF20A,
MPHOSPH10, RPF2, SKA2, BLTP2, EIF3B, CDK11A, WDR77, VCX2, MAPRE1, RPP38, SUPT3H, TAF1, UBA5, MED18, INTS15, FDX2, TTC27, ZPR1, NLE1, LSG1, RRP7A, GRWD1, RPS25, CTAGE9, MCL1,
ANGPTL5, DYNLRB1, EXOSC4, POLD3, GTF2A2, NRF1, LYRM4, RMP64, TAF1A, UTP6, CARS1, RPL37, WDR46, E2F3, CDK2, YTHDC1, NOL10, SEC16A, CCDC59, ILF2, KRT81, EIF3C, SUDS3, ABT1, UXT,
RBMXL1, ORC1, SFSWAP, IPO13, EIF1, VDAC1, CENPO, DDX41, UTP4, TRMT112, TEAD1, KIF15, GABPA, EXOSC3, RPN1, CCDC86, AVPR1A, RFC3, CFDP1, CHMP3, GNL3L, SETD1A, ZEB2, ATP6AP2, ZMAT2,
MTOR, ORC4, DDX20, CD2BP2, POTEM, KRTAP4-12, RBBP8, CPSF2, DDX52, RPAP3, SRP9, TNPO3, GOLGA6A, CACTIN, CREB1, ARPC2, RSAD1, YWHAE, KRTAP9-4, RAMAC, KRTAP21-1, ARPC3, IFITM3, TPRKB, OSBP,
MDM2, SBNO1, PSMG4, RPA3, WDR74, TUT7, KIF4A, RAD51, AAMP, KRTAP5-6, LCE2B, CHAF1A, VHL, MIA2, GAB1, CCNH, NUP155, SKA3, HINFP, ACTR2, SEC63, CENPE, CDC42, FANCI, TRAPPC13,
UTP14A, SLBP, LCE2A, SNRNP70, DUT, LSM12, EWSR1, KDM8, EXOSC8, PPP4R2, LCE2C, SRSF10, SNRNP27, NMD3, ISG20L2, EXTL3, XRCC6, RTF1, DDX46, ZCRB1, BMS1, RRP1, PRMT5, PARP11, EXOC3,
NIP7, PRDX3, WDR36, NUDT4, ACTR6, PSMC5, TFAM, SNRNP35, POTEE, RPS2, ZNG1C, LCE2D, ATP6V1D, PRIM1, H2BC11, YAE1, WBP11, CYTH1, MMS22L, ERGIC2, GTF2H1, DCTN3, PDCD5, RRP15, MCM5,
LONP1, SASS6, CENPL, ARIH1, CHMP7, KLF16, NOL9, DPH3, PPP2R2A, TNP1, PI4KA, H2BC26, ARPC4, EBNA1BP2, MATR3, TINF2, CLTC, WAPL, TIMM13, AUP1, FAM86C1P, HSP90AA1, CCNYL1, HSD17B12, DR1,
RPL10, DDX49, CAMLG, RGPD1, RASA4, CPSF1, GARS1, ANKRD52, TRRAP, RPF1, KCNJ9, NGLY1, PMF1, COPE, INTS13, BACC1, CELSR2, NCAPD3, RARS1, TLN1, TSEN34, RPP25L, WDR3, PPIA, NUP88,
HSPA8, RIC8A, H2AC6, LENG1, CCNA2, HNRNPH1, POLR1B, MAPK1, ARCN1, KNL1, AATF, CDK6, AZGP1, PRDX2, SEPHS1, TBP, ANKRD11, TXN, PGGT1B, UBE2S, SPRR1B, LIN28B, CDK12, NOP2, SETD2,
MED9, ELP1, RBM19, ALG5, TONSL, PARVA, GPN2, MMS19, CCAR1, CUL2, EEF2KMT, TBCA, C7orf25, KRR1, MAD2L1, SMC1A, CDC27, WDHD1, NSMCE2, ADH5, ALG14, ACTR1A, NOM1, MBTPS2, TMA16,
HSPA5, MDGA2, EXOSC7, HNRNPM, ISY1-RAB43, BUB1B, NUP205, NUMA1, HYOU1, HNRNPA1, GPHRB, H2BC5, PRPF3, UTP11, COX17, XPO1, SNRNP40, RBSN, CEP350, MRPL30, HARS1, PIKFYVE, TSLIG1, NOP14, RPLP1,
SLC7A6OS, MOCS3, MRPL34, DDX24, H3-4, MED7, RABGEF1, EXOSC2, MCM4, WDR7, NUCLEOLIN, COPS2, LIAS, BUB1, COPS6, GPS1, POTEG, TEKT4, PNPLA8, CRLS1, GTF2A1, NOLC1, USP7, POT1, NCF1,
RBM39, NOC3L, FAM204A, DMRTC2, RBM8A, E2F6, NOP9, EIF3M, DHFR2, ZNF559, TAF7, PDPK1, PPAN-P2RY11, CDC37, ZNHIT6, TTK, KDM5C, RNMT, NELFA, APEX2, DDX51, ATXN7L3, FANCD2, SRRT, SRF,
SHLD2, UFL1, BTF3, HSPE1, PSMD7, AP3B1, DCTN1, ZNFX1, GTF2H2, RBBP5, TAF1C, FKBP1A, DICER1, NUP98, PPIE, KRTAP5-10, PSMG2, TIMELESS, DYDC1, OCM, FOSL1, GPATCH1, BANP, XRCC2, BRCA1,
HNRNPCL1, NOPCHAP1, ZNF532, TIMM10, PRKRIP1, REST, RFC5, PSMG3, TSR1, PPP1CA, RRP9, COPS5, ATP6AP1L, PAXBP1, COG1, RAPGEF1, WAC, F8A3, MBTPS1, NOL7, EIF3E, BRAP, MAD2L2, RAD51C, THOC7,
DDX5, ZBED11, NUBP2, RPTOR, MON2, ANAPC11, BOP1, RSRC2, FAM168A, CENPI, PDC, MPHOSPH6, NUP107, RNF25, COX19, CFAP298, IL9R, ABCF1, DSCR4, CAPRIN1, URB2, SMC3, VPS52, PIK3CA, POTEI,
RHEB, DHX38, POP4, SLF2, PKN2, PIK3R4, MYL12A, EDC4, TUBA1B, MRPL45, MAGEA2, PA2G4, MOB4, KRTAP5-11, POTED, NSMCE3, POLR1A, TOMM40, STIL, DNAJC9, URB1, KIFBP, RIOK1, HNRNPF, ZFR,
ERCC2, TAS2R46, H2AC11, SRCIN1, KRTAP5-8, ORC6, LCE5A, ZBTB11, DERL1, EFL1, PIK3C3, MRTO4, WDR18, PHF10, RAD52, SEM1, MARK2, VPS35, ECT2, ILF3, FTH1, POLD2, IFT81, ALDH9A1, KANSL1,
TAF10, OPA1, INTS2, SART1, GTF2IRD2B, KGD4, TUBB4B, TAX1BP3, CTNNBL1, EXOSC9, RSPH9, SLC25A33, KRTAP4-8, AGAP6, PDCL3, INTS10, SLC9B1, ACIN1, KRTAP4-11, NOC4L, NOL12, ESF1, ZNF404, ENY2, RNASEK,
VCX, GNL2, RNF4, ADAM33, ZRANB2, RAB2A, RPS10, SH3BP5L, EEF1B2, EIF1AY, JDP2, NFYA, DMRTC1, SNRNP48, POLQ, VPS26A, TCERG1, GTF3C2, ADAM32, HPR, MCM3, PSMD13, AMY1B, FBXO11, KRTAP4-2,
KAT5, TMED2, RAB1B, CRCT1, OIP5, PSMD8, POP5, CHMP5, FFAR4, RHOA, CCNI, GEMIN8, GNA12, ATP5PB, SOFU1, IGLON5, NOL11, ZNF813, TIMM44, PAK2, APC, UBA6, HEATR6, JTB, RRAGA,
ACTR8, WNK1, MAST1, CRIP3, DHX33, BTBD7, SEC62, EP400, UFM1, CD3D, SCARF1, ATXN2L, STX5, TOMM20, H2AC7, AOAH, RPN2, RICTOR, IMP4, NHLRC2, RANBP3, KDM2A, ZNF69, KLRC4, DEFB106B,
AMY2B, PARN, PCYOX1L, TRIP13, RNF20, TP53RK, DYM, H2BC13, ACO1, XRN2, ZNF674, ARHGEF5, NHP2
